# LJP006 MCF7 24H-NVP-TAE684-0.12

Organism: Homo sapiens
Source: Enrichr library LINCS L1000 Chem Pert
Set type: genes differentially expressed after treatment with a drug or compound
Resource: https://clue.io/

Up-regulated or higher (61):
PDK4 PTEN FCGBP SERPINF1 H2AC6 RAP1GAP GSN TMT1A PDZK1IP1 ERBB3 H2BC5 FOXO4 IGBP1 ATP9A CEACAM6 HBP1 PIK3IP1 RHOBTB3 TFF3 CCN1 OBSL1 ANKRD36B KYNU SH3BGRL ALCAM
MATN2 PAN2 TPBG MINDY1 ERBB2 MTUS1 SELENOP F3 SPATA20 CCN2 ST6GALNAC2 BTG1 TFF1 PNRC1 LXN SKAP2 APOD SERPINB1 ALDH5A1 IER5 CD24 POLR1D NDRG1 BNIP3L RFX5
DNAJC12 TSC22D3 NR4A2 SLC35E2B CCDC28A RARRES1 WDR45 SLC6A14 IGL ACKR3 CCNG2

Down-regulated or lower (33):
ADRB2, AK4, CDC25A, CDC6, CKB, DEGS1, DTL, EFEMP1, EMP3, ENO1, F13A1, F2RL1, FBLN1, FKBP14, GINS2, GOLM1, H2AX, HSPA8, IFIT1, LAPTM4B, MELK, MYBL2, NAV3, NIBAN1, ODC1,
PGC, POLE2, PSAT1, RFC2, SFN, SORBS2, TUBA4A, TUBB4B
